Organism: Homo sapiens
Source: Harmonizome dataset LINCS L1000 CMAP Signatures of Differentially Expressed Genes for Small Molecules
Set type: small molecule perturbation
Association: gene-small molecule associations by differential expression of gene following small molecule perturbation
Measurement: gene expression by L1000 assay

Increased expression (2):
- ATF3 (activating transcription factor 3)
- IFI44L (interferon induced protein 44 like)

Decreased expression (9):
CDH3, KRT6A, MT1E, MT1X, PEG3, SFRP1, SLC6A14, SPRR1B, TCN1

Gene list: BRD-A01645196_garcinol_A549_24_h_1.11_um
